Gene set: 4EGI-1_HCT15
Species: Homo sapiens
Database: Harmonizome dataset Tahoe Therapeutics Tahoe 100M Perturbation Atlas
Description: 4EGI-1 perturbation in HCT15 cell line (Tahoe Therapeutics)
Set type: drug perturbation
Association: gene-drug perturbation associations by differential expression of gene following drug perturbation
Measurement: gene expression by RNA-seq

Increased expression (100):
EEF2 KRT18 TPT1 ITGA2 INTS6 KRT8 PABPC1 HSP90AB1 HSPA8 LRRC23 RACK1 RPS8 EGR1 PPP1R15A RPS12 PIK3R3 SLC9A1 IFIT2 SPTAN1 BACE2 CD55 EGFR CEMIP2 ZSWIM6 TMED2
GPC5 BZW2 TGFB1 DNAJA1 RCC1 CTSB ITGA3 ERO1B VIM RPS27 EIF3A ACTG1 RPS3 SQSTM1 EFNB2 RPL37 RSL1D1 RPL31 PPP1R13B RIPK1 KLHL29 HLA-E B2M MACROD2 RPL38
SFTPA2 DST AHNAK2 HSPH1 CD44 RPL3 RPL12 SLC39A14 ABHD5 FBXO32 CALR HLA-B DNAJB1 NAV2 TRIM72 NDUFAF6 RPL23 FMNL2 FNIP1 RPL26 PTTG1IP SEMA4A FN1 SPSB1 SUPT3H
ABTB2 ABLIM2 OSBPL8 CEMIP GTF2B POU2F2 FTH1 PSD3 ATP1A4 HOMER1 EIF4H NABP1 PLEC ANXA5 RPL14 FAM53C SEPTIN11 EPAS1 CRIM1 CDH13 RPS15A UBE2D1 RPL5 MYLIP THSD4

Decreased expression (100):
GAPDH, PTMA, DSCAM, TMSB10, PRELID2, FAT1, TXNRD1, RAD51B, NUCKS1, DLG1, AHNAK, SCD, P4HB, TBC1D22A, HNRNPA2B1, RBM39, ANKRD12, MKI67, ERRFI1, NF1, APBB2, PNISR, SETD5, PATJ, NFAT5,
TOP2A, LRBA, MBD5, RBPJ, MED13L, KMT2E, GOLGA4, CNOT2, DIAPH3, OGA, TMTC2, WSB1, TENM3, KDM4C, SLCO1B3, ARF4, USP34, PKM, BIRC6, CENPF, LUC7L3, ERO1A, KPNB1, CDK19, CTNND1,
ZNF292, LOC112694756, PGK1, TPM4, NQO1, SMC4, TRA2A, HMGB2, HELZ, ZFAND3, TM9SF3, MATR3, KDM2A, PTBP3, UACA, NPEPPS, KMT2C, FHIP1A, RBM25, CSNK1A1, VCL, SLC38A2, TNFRSF10B, FDPS, VMP1,
ZNF654, JMJD1C, BCLAF1, COPB1, PRKRIP1, WAC, ARID4B, PAFAH1B1, TAF15, PRRC2C, TMEM41B, SEC31A, NDRG1, PFN1, PDIA3, MYH9, PTK2, ARL5B, LCOR, MED13, DDX17, SHROOM3, NOP58, SON, BRWD3
